Organism: Homo sapiens
Source: Enrichr library LINCS L1000 Chem Pert
Set type: genes differentially expressed after treatment with a drug or compound
Resource: https://clue.io/

Up-regulated or higher (89):
- ADAR (adenosine deaminase RNA specific)
- ADH5 (alcohol dehydrogenase 5 (class III), chi polypeptide)
- ADRA2A (adrenoceptor alpha 2A)
- ALG8 (ALG8 alpha-1,3-glucosyltransferase)
- ALMS1 (ALMS1 centrosome and basal body associated protein)
- APOE (apolipoprotein E)
- ASRGL1 (asparaginase and isoaspartyl peptidase 1)
- ATP2B1 (ATPase plasma membrane Ca2+ transporting 1)
- C2CD5 (C2 calcium dependent domain containing 5)
- C5 (complement C5)
- CBLL1 (Cbl proto-oncogene like 1)
- CDHR1 (cadherin related family member 1)
- CEP72 (centrosomal protein 72)
- COCH (cochlin)
- COL8A2 (collagen type VIII alpha 2 chain)
- COPS7A (COP9 signalosome subunit 7A)
- CRY2 (cryptochrome circadian regulator 2)
- CYP2W1 (cytochrome P450 family 2 subfamily W member 1)
- DBP (D-box binding PAR bZIP transcription factor)
- DCAF10 (DDB1 and CUL4 associated factor 10)
- DNAH9 (dynein axonemal heavy chain 9)
- DNMT1 (DNA methyltransferase 1)
- DSG2 (desmoglein 2)
- EDA2R (ectodysplasin A2 receptor)
- EFCAB11 (EF-hand calcium binding domain 11)
- EIF1AX (eukaryotic translation initiation factor 1A X-linked)
- EPAS1 (endothelial PAS domain protein 1)
- EPOR (erythropoietin receptor)
- ERLIN1 (ER lipid raft associated 1)
- FBXL12 (F-box and leucine rich repeat protein 12)
- FBXO9 (F-box protein 9)
- FMNL1 (formin like 1)
- GRID2 (glutamate ionotropic receptor delta type subunit 2)
- GRM5 (glutamate metabotropic receptor 5)
- H4C3 (H4 clustered histone 3)
- HNRNPA3 (heterogeneous nuclear ribonucleoprotein A3)
- IGF1R (insulin like growth factor 1 receptor)
- IL6ST (interleukin 6 cytokine family signal transducer)
- IPO9 (importin 9)
- ITGA8 (integrin subunit alpha 8)
- JPT2 (Jupiter microtubule associated homolog 2)
- JUN (Jun proto-oncogene, AP-1 transcription factor subunit)
- KAT6A (lysine acetyltransferase 6A)
- KCNJ5 (potassium inwardly rectifying channel subfamily J member 5)
- LOC100508797
- MAIP1 (matrix AAA peptidase interacting protein 1)
- MNAT1 (MNAT1 component of CDK activating kinase)
- MVB12B (multivesicular body subunit 12B)
- NOTCH1 (notch receptor 1)
- NPEPL1 (aminopeptidase like 1)
- NRSN2 (neurensin 2)
- NRTN (neurturin)
- OXA1L (OXA1L mitochondrial inner membrane insertase)
- PKLR (pyruvate kinase L/R)
- PLCE1 (phospholipase C epsilon 1)
- PLXDC1 (plexin domain containing 1)
- PLXNA1 (plexin A1)
- PODXL (podocalyxin like)
- PPARG (peroxisome proliferator activated receptor gamma)
- PPP1R14B (protein phosphatase 1 regulatory inhibitor subunit 14B)
- RBM15B (RNA binding motif protein 15B)
- REEP4 (receptor accessory protein 4)
- RFPL2 (ret finger protein like 2)
- RFX1 (regulatory factor X1)
- RGS5 (regulator of G protein signaling 5)
- RNASEH2A (ribonuclease H2 subunit A)
- RPA1 (replication protein A1)
- RPL18 (ribosomal protein L18)
- RREB1 (ras responsive element binding protein 1)
- RRP8 (ribosomal RNA processing 8)
- SERPINB13 (serpin family B member 13)
- SFRP1 (secreted frizzled related protein 1)
- SLC30A10 (solute carrier family 30 member 10)
- SLC3A2 (solute carrier family 3 member 2)
- SNCA (synuclein alpha)
- SOD2 (superoxide dismutase 2)
- SOX11 (SRY-box transcription factor 11)
- SPINK2 (serine peptidase inhibitor Kazal type 2)
- SPPL2B (signal peptide peptidase like 2B)
- SRC (SRC proto-oncogene, non-receptor tyrosine kinase)
- SSTR3 (somatostatin receptor 3)
- STX1A (syntaxin 1A)
- STXBP2 (syntaxin binding protein 2)
- TMCO1 (transmembrane and coiled-coil domains 1)
- TRIM13 (tripartite motif containing 13)
- UCP3 (uncoupling protein 3)
- WNT7A (Wnt family member 7A)
- WSB2 (WD repeat and SOCS box containing 2)
- XK (X-linked Kx blood group antigen, Kell and VPS13A binding protein)

Down-regulated or lower (27):
ADRA1A, ATP6V1E1, ATXN7L1, BCL7A, CAPNS1, CHMP6, CLTB, COLGALT2, COPB2, CPNE6, DDR1, DKC1, EED, FKBP4, GADD45A, IL16, IQCC, LINC01565, LPGAT1, NPM1, RFX5, SMNDC1, ZNF862, ZNF91, ZSCAN18,
ZSCAN2, ZSCAN5A

Set: CPC002 VCAP 6H-fccp-10.0
